Set: haloperidol-6960
Species: Homo sapiens
Database: Harmonizome dataset CMAP Signatures of Differentially Expressed Genes for Small Molecules
Set type: small molecule perturbation
Association: gene-small molecule associations by differential expression of gene following small molecule perturbation
Measurement: gene expression by microarray

Increased expression (99):
- CCDC71 (coiled-coil domain containing 71)
- MFN2 (mitofusin 2)
- AKAP11 (A-kinase anchoring protein 11)
- ARHGEF4 (Rho guanine nucleotide exchange factor 4)
- AKR1C2 (aldo-keto reductase family 1 member C2)
- SGSM3 (small G protein signaling modulator 3)
- CPE (carboxypeptidase E)
- SORBS1 (sorbin and SH3 domain containing 1)
- SNTA1 (syntrophin alpha 1)
- MSI1 (musashi RNA binding protein 1)
- MAPK8IP3 (mitogen-activated protein kinase 8 interacting protein 3)
- NR3C1 (nuclear receptor subfamily 3 group C member 1)
- AKR1C1 (aldo-keto reductase family 1 member C1)
- MEIS1 (Meis homeobox 1)
- PMAIP1 (phorbol-12-myristate-13-acetate-induced protein 1)
- IFT140 (intraflagellar transport 140)
- OSGIN1 (oxidative stress induced growth inhibitor 1)
- CNGB3 (cyclic nucleotide gated channel subunit beta 3)
- SLC41A3 (solute carrier family 41 member 3)
- VLDLR (very low density lipoprotein receptor)
- LCP1 (lymphocyte cytosolic protein 1)
- FOXJ3 (forkhead box J3)
- GPRC5C (G protein-coupled receptor class C group 5 member C)
- RARA (retinoic acid receptor alpha)
- PAK4 (p21 (RAC1) activated kinase 4)
- PLEKHO1 (pleckstrin homology domain containing O1)
- AVL9 (AVL9 cell migration associated)
- KDM5A (lysine demethylase 5A)
- YLPM1 (YLP motif containing 1)
- CDK3 (cyclin dependent kinase 3)
- EXTL3 (exostosin like glycosyltransferase 3)
- HSPA12A (heat shock protein family A (Hsp70) member 12A)
- ZCCHC24 (zinc finger CCHC-type containing 24)
- TRAF2 (TNF receptor associated factor 2)
- ELP3 (elongator acetyltransferase complex subunit 3)
- TRPM3 (transient receptor potential cation channel subfamily M member 3)
- BLVRA (biliverdin reductase A)
- ZMIZ2 (zinc finger MIZ-type containing 2)
- FNTB (farnesyltransferase, CAAX box, subunit beta)
- FUT7 (fucosyltransferase 7)
- TBX19 (T-box transcription factor 19)
- LOC257152
- RAD51B (RAD51 paralog B)
- SLC24A1 (solute carrier family 24 member 1)
- MYOC (myocilin)
- LAT2 (linker for activation of T cells family member 2)
- APOC1 (apolipoprotein C1)
- RNF19B (ring finger protein 19B)
- TRAK1 (trafficking kinesin protein 1)
- RSL1D1 (ribosomal L1 domain containing 1)
- RNMT (RNA guanine-7 methyltransferase)
- ACO2 (aconitase 2)
- ENPEP (glutamyl aminopeptidase)
- ZBTB6 (zinc finger and BTB domain containing 6)
- ACSL1 (acyl-CoA synthetase long chain family member 1)
- PKD1 (polycystin 1, transient receptor potential channel interacting)
- ARHGDIA (Rho GDP dissociation inhibitor alpha)
- HCFC1 (host cell factor C1)
- SETX (senataxin)
- CREM (cAMP responsive element modulator)
- SNAPC2 (small nuclear RNA activating complex polypeptide 2)
- AQP3 (aquaporin 3 (Gill blood group))
- PBXIP1 (PBX homeobox interacting protein 1)
- DNAJA4 (DnaJ heat shock protein family (Hsp40) member A4)
- PECR (peroxisomal trans-2-enoyl-CoA reductase)
- CIC (capicua transcriptional repressor)
- FKBP5 (FKBP prolyl isomerase 5)
- DTNA (dystrobrevin alpha)
- RGS12 (regulator of G protein signaling 12)
- SPTBN1 (spectrin beta, non-erythrocytic 1)
- FEZ1 (fasciculation and elongation protein zeta 1)
- RYK (receptor like tyrosine kinase)
- KDM4B (lysine demethylase 4B)
- FCAR (Fc alpha receptor)
- GFI1 (growth factor independent 1 transcriptional repressor)
- PTPN21 (protein tyrosine phosphatase non-receptor type 21)
- TAOK2 (TAO kinase 2)
- BTD (biotinidase)
- GDF3 (growth differentiation factor 3)
- RNF24 (ring finger protein 24)
- CCNO (cyclin O)
- RBM19 (RNA binding motif protein 19)
- SOS2 (SOS Ras/Rho guanine nucleotide exchange factor 2)
- DXO (decapping exoribonuclease)
- RPS6KA4 (ribosomal protein S6 kinase A4)
- MAFF (MAF bZIP transcription factor F)
- CEP135 (centrosomal protein 135)
- LPIN1 (lipin 1)
- RPS3A (ribosomal protein S3A)
- SMURF1 (SMAD specific E3 ubiquitin protein ligase 1)
- INSIG1 (insulin induced gene 1)
- WDR62 (WD repeat domain 62)
- PPARA (peroxisome proliferator activated receptor alpha)
- NRF1 (nuclear respiratory factor 1)
- EHD2 (EH domain containing 2)
- TEC (tec protein tyrosine kinase)
- FGGY (FGGY carbohydrate kinase domain containing)
- WSB1 (WD repeat and SOCS box containing 1)
- CFAP410 (cilia and flagella associated protein 410)

Decreased expression (97):
GUF1 ZNF205 DRC8 GADD45G ZNF552 ECHDC3 LHPP MINDY3 MMP15 SLC26A6 EPHA2 BBS10 SAMD9 SCAI CCDC85C ZKSCAN3 LINS1 VGF PTCD2 DLEU2 UGGT2 ABLIM3 LYRM9 ZBTB25 DAPP1
FLT4 FANCE RAB3A XRCC3 ZNF16 ITGA5 MOCS3 RNF19A ZNF768 KCNF1 YJU2B MED24 LRRC20 L2HGDH TUBA4A USP18 TAB1 TRMT13 GTF3C5 NUS1P3 TASL RIPK1 PRICKLE3 EGLN3 PACS1
THBS3 ZNF721 TEDC2 TNS3 H2BC4 ZNF280D TMC5 CCP110 CBR4 CISH PGGT1B WDCP ECHDC2 NHERF2 FCHO1 LOC100287590 VASH2 ASAP1-IT1 KLHL21 ARC SLC37A1 KAT2A TMEM212 H2BC15 SYBU
USP6 DDX6 POLR1B SLC25A10 MAN2C1 RWDD3 LRRC37A2 SPACA9 PDE12 EOGT AGPAT3 ZNF675 CINP ABCG1 TUBA3C PHLPP1 BBOF1 FAM50B ZNF408 NDUFAF7 WDR43 RPS6KC1
